Organism: Mus musculus
Source: Enrichr library RNAseq Automatic GEO Signatures Mouse
Set type: genes differentially expressed between conditions of a GEO RNA-seq study

Up-regulated or higher (250):
Tuba1a, Fbxl2, Map3k12, Selenom, Rtl8b, Maged2, Insm1, Neurod1, Elapor1, Snap91, Reep2, Ildr1, Ids, Dut, E2f1, Sncb, Prdx4, Slc38a1, Enkd1, Wscd1, Scn8a, Rab3a, Dynlt1f, Cibar1, Bcam,
Celf3, Ncam1, Arl4c, Sirpa, Apof, Lysmd2, Ddc, Gaa, Hdac7, Grm2, Vgf, Nenf, Anxa6, Castor2, Arl4d, Maged1, Sphkap, Itm2c, Pgghg, Resp18, Ptprn, Ugt1a9, Cnrip1, Khdrbs3, Pcyt1b,
Ahsg, Kif12, Gem, Gucy1b1, Gc, Cpe, Mmp14, Scg2, Peg3, Mrfap1, Pam, Chn1, Chst11, Synpr, Ret, Kcnh6, Chst13, Stmn3, Ddost, Syt13, Cacna1a, Rtl8c, Adamts9, Gpx3, Amigo1,
Gnao1, Paxip1, Stxbp1, St3gal2, Ifnar2, Syn1, Lrrc73, Dusp3, Mpzl1, Tspan3, Pax6, Bex2, Pcsk2, Cck, Slc6a17, Ap3b2, Ocrl, Creld1, Camk2b, Fxyd5, Ramp1, Fam221a, Gprasp1, Chga, Rundc3a,
Cetn4, Nap1l1, Dnajc12, Lrp11, Slc4a3, Relt, Gdap1l1, Slc12a5, Pgbd5, Map1b, Kcnh2, Nkx2-2, Clip3, Pcdhga8, Susd5, Dpysl2, Klhl29, Etv1, Gap43, Capsl, Bex3, Arhgef15, Nsg1, Cacna2d1, Brinp2,
Eno2, Hepacam2, Scg5, Myef2, Tmem163, Tspan7, Reep6, Sez6l2, Fgfr1, Gramd1a, Ctsl, Lix1l, Atp6v0e2, B9d1, Chgb, Inhbb, Pcsk1, Disp2, Prkar1b, P3h3, Ncald, Dok5, B4galt4, Cpq, Syngr3,
Fn1, Tpst2, Ubqln2, Sv2a, Etv5, Gfra1, Pex5l, Elk3, Syp, Apoe, Msn, Psip1, Cacnb2, Itgbl1, Hdac6, Sdc2, BC048546, H2ac12, Tmem176a, St3gal4, Ift57, Bmp1, Prkar1a, Ttyh1, Pwwp4c,
Cplx2, Trim35, Napepld, Celf4, Unc13a, Gnptg, Mapk8ip2, Slc29a1, Srrm3, Cltrn, Ttr, Rimbp2, Tubb4a, Vps37d, Kcnk1, Spp1, Tubb6, Dlg4, Cbx6, Lgmn, Cdkn2a, Pianp, Snap25, Apbb1, Dnajc9,
Fads1, Chpf, Mtmr11, Fam20a, Uchl1, Ap1s2, Snph, Fndc4, 1500009L16Rik, Tmem176b, Scpep1, Saxo6, Galns, Scg3, Pdzrn3, Lrrc49, Tmem240, Krt7, Elovl5, Dclk2, Aplp1, Cldn7, Syt5, Pnma8b, Rtl8a,
Tcaf1, Amph, Tox, Hap1, Tmem107, Tceal9, Spsb1, Zfp532, Tmed3, Sstr3, Cfap144, Ccdc184, Nfasc, Snrpn, Mageh1, Agt, Dmwd, Drd2, Armcx2, Galr1, Pcsk1n, Pde1b, Qdpr, Fkbp11, Sema4f

Down-regulated or lower (250):
Insig1, Sqle, Klhl18, Ndufs1, Sptlc1, Rasgef1b, Furin, Diaph2, Rhot1, Slc1a3, Aldh3a2, Etfdh, Arf6, Tdpoz9, Adar, Pccb, Nt5dc1, Heatr5a, Usp25, Trak2, Fyco1, Arap2, Gm28042, Ank3, Prxl2b,
Rab15, Retreg1, Erich5, Snx9, Tdh, Sgms2, Midn, Lce6a, Mccc1, Wee1, Kdm1b, B4galnt3, Atp6v1a, Ada, Atosb, Myo16, Vwa8, Gk5, Map3k9, Ptpn3, Zmiz1, Usf3, Fads6, Gnptab, Hecw2,
Aacs, Rxra, Arhgap10, Trim36, Sntb1, Usp53, Slc22a29, Peli1, Ermp1, Sec14l4, Hadha, Magi1, Lce1e, Scgb2b7, Nabp1, Atrnl1, Metrnl, Arhgef37, Try10, Erbin, Tent5c, Nhlrc3, AIM1, Arhgap24, RP23-145I16.3,
Tex2, Ptgr3, Clcn7, Bpnt1, Pramel13, Diaph1, Unc5b, Scgb1a1, Nmu, Otub2, Raf1, Mmut, Ly6g6c, Ston2, Cep350, Pcgf3, Tafa4, Fmo5, Ralgapa2, Gpd2, Fzd4, Paqr7, Krtap3-2, Lce1m, Entpd5,
Pnliprp1, Ak4, Aif1l, Gldc, Lonrf1, Stam2, Map4k3, Fam91a1, Krt82, Usp32, Cab39, Yes1, Dcbld2, Pde8a, Sc5d, Serpinb3c, Pdlim5, Gdf9, Oxct1, Iqgap2, Tmem181b-ps, Capn8, Slc9a6, Ptpn21, Ykt6,
Aadacl3, Magi3, D330020A13Rik, Rcor1, Clip1, Hmgcr, Blmh, Usp24, Asb13, Lipg, Gltp, Pcyox1, Dbnl, Pdk1, Myzap, Usp4, Gm5409, Spire1, Kcng4, Fhip1a, Map2k1, Taco1, Acacb, Stfa2, Mavs,
Xkrx, Lrrc4, Vps13d, Ninj2, Pnlip, Pi4k2b, H2ac18, Pygb, Plekha8, Mllt3, Exph5, Tmem94, Zdhhc5, Chst4, Abcd3, Mrs2, Sack1b, Spata13, Elovl6, Clec16a, Lgalsl, Gm10171, Asap2, Stradb, Pcca,
Capn12, Crat, Marchf3, Lce1j, Ehhadh, Gm12551, Osbpl5, Mfsd6, Dsg2, Chpt1, Slc25a34, Slc25a20, Ell2, Kcnk6, Wipf2, Tpsab1, Phyh, Pard6b, Sdr42e1, Llgl2, Slco2a1, Lce1i, Krt84, Scn4b, Pex19,
Dbt, Rasgrp1, Larp4b, Hsd17b7, Mbnl3, Cpox, Acad11, Fbxo9, L2hgdh, Dnase1l2, Aspg, Uap1, Snx13, Pdlim2, Sytl2, Cnot12, Plekhf2, Tmem139, Gpam, Cln8, Kif16b, Polr3g, Gata4, Pgap1, Pptc7,
Myo18a, Pik3c2g, Gm38119, Hrh2, Serpinb8, Tmem63b, Shroom2, Tigar, Daam1, Lpin3, Pdzd2, Tpsb2, Tgfbrap1, Chmp4c, Ankib1, Stim2, Hipk2, Rnf149, Tuft1, BC022687, Hadhb, Rhpn2, Rab5b, Hip1r, Atp8b1

Gene set: Squamous-Columnar Pool Cancer-Prone Lgr5-Cd44 GSE130003 1
Study: GSE130003
